Organism: Homo sapiens
Source: Harmonizome dataset LINCS L1000 CMAP Signatures of Differentially Expressed Genes for Small Molecules
Set type: small molecule perturbation
Association: gene-small molecule associations by differential expression of gene following small molecule perturbation
Measurement: gene expression by L1000 assay

Increased expression (42):
- HNRNPD (heterogeneous nuclear ribonucleoprotein D)
- MAP2K5 (mitogen-activated protein kinase kinase 5)
- ADA2 (adenosine deaminase 2)
- CLEC11A (C-type lectin domain containing 11A)
- SLC25A13 (solute carrier family 25 member 13)
- TRAC (T cell receptor alpha constant)
- TM4SF1 (transmembrane 4 L six family member 1)
- PRF1 (perforin 1)
- LPAR2 (lysophosphatidic acid receptor 2)
- EIF1AY (eukaryotic translation initiation factor 1A Y-linked)
- FGG (fibrinogen gamma chain)
- 1060P11.3
- ETS1 (ETS proto-oncogene 1, transcription factor)
- CAST (calpastatin)
- PRKCQ (protein kinase C theta)
- MUC1 (mucin 1, cell surface associated)
- SLC4A4 (solute carrier family 4 member 4)
- APOC1 (apolipoprotein C1)
- HBB (hemoglobin subunit beta)
- LGR5 (leucine rich repeat containing G protein-coupled receptor 5)
- ASRGL1 (asparaginase and isoaspartyl peptidase 1)
- TARP (TCR gamma alternate reading frame protein)
- CRIP1 (cysteine rich protein 1)
- SPDEF (SAM pointed domain containing ETS transcription factor)
- NBL1 (NBL1, DAN family BMP antagonist)
- RRBP1 (ribosome binding protein 1)
- CD99 (CD99 molecule (Xg blood group))
- TKT (transketolase)
- TRBC1 (T cell receptor beta constant 1)
- SERPINA1 (serpin family A member 1)
- CTSZ (cathepsin Z)
- CSGALNACT1 (chondroitin sulfate N-acetylgalactosaminyltransferase 1)
- PTGIS (prostaglandin I2 synthase)
- S100A8 (S100 calcium binding protein A8)
- NPY (neuropeptide Y)
- SFTPA2 (surfactant protein A2)
- H1-0 (H1.0 linker histone)
- PEG3 (paternally expressed 3)
- KRT18 (keratin 18)
- AQP3 (aquaporin 3 (Gill blood group))
- EPHA3 (EPH receptor A3)
- PRKCH (protein kinase C eta)

Decreased expression (29):
- APOD (apolipoprotein D)
- ARHGEF40 (Rho guanine nucleotide exchange factor 40)
- C6orf62 (chromosome 6 open reading frame 62)
- CCNG2 (cyclin G2)
- CREB1 (cAMP responsive element binding protein 1)
- CTSK (cathepsin K)
- CXCL14 (C-X-C motif chemokine ligand 14)
- DHRS7 (dehydrogenase/reductase 7)
- DNAJC15 (DnaJ heat shock protein family (Hsp40) member C15)
- FABP4 (fatty acid binding protein 4)
- G0S2 (G0/G1 switch 2)
- GREM1 (gremlin 1, DAN family BMP antagonist)
- HERPUD1 (homocysteine inducible ER protein with ubiquitin like domain 1)
- ING2 (inhibitor of growth family member 2)
- JMJD6 (jumonji domain containing 6, arginine demethylase and lysine hydroxylase)
- KLF4 (KLF transcription factor 4)
- KRT14 (keratin 14)
- LOX (lysyl oxidase)
- LPL (lipoprotein lipase)
- MME (membrane metalloendopeptidase)
- OXTR (oxytocin receptor)
- PCOLCE2 (procollagen C-endopeptidase enhancer 2)
- PEG10 (paternally expressed 10)
- PLAT (plasminogen activator, tissue type)
- RND3 (Rho family GTPase 3)
- SGCE (sarcoglycan epsilon)
- SGK1 (serum/glucocorticoid regulated kinase 1)
- SPINK2 (serine peptidase inhibitor Kazal type 2)
- YTHDF1 (YTH N6-methyladenosine RNA binding protein F1)

Gene list: BRD-K94012289_OSI-027_LNCAP_3_h_0.04_um
